# CEACAM4

Organism: Homo sapiens
Source: Harmonizome dataset LINCS L1000 CMAP CRISPR Knockout Consensus Signatures
Set type: gene perturbation
Association: gene-gene associations by differential expression of gene A following perturbation of gene B
Measurement: gene expression by L1000 assay

CEA cell adhesion molecule 4 (NCBI Entrez Gene Database, 1089)

Increased expression (248):
G0S2, PLK2, PLAAT3, FIS1, CFB, GPRC5A, ALOX5, CD9, PDGFC, SSBP2, HSPA1A, SERPINB2, LTF, GADD45A, JCHAIN, STK26, ARHGAP29, H2AC6, CYP1B1, FN1, FKBP11, COCH, H2BC12, FTH1, PTK2B,
TFPI2, PEG10, VAMP8, ASNS, TPSAB1, PRKAR2B, RIN2, KRT14, STC2, CCNG2, HSPA6, ADIRF, AUTS2, IPO13, DDIT3, INPP4B, AKAP9, RNF167, VTCN1, RNASE1, HMOX1, SLC30A1, SMURF2, TIMM22, TIPARP,
FCGR2B, JAG1, CRISP3, H2BC5, AMIGO2, PERP, EMP3, UAP1, CCL20, HTRA1, EREG, S100A11, ITGAM, TACSTD2, BASP1, PENK, STXBP2, IL1B, CFD, SC5D, COL9A2, ACSL3, KRT19, SUCO, GPX1,
CHST15, POLR2D, ZSWIM8, RND3, SOX9, ALDH7A1, SAT1, NCDN, NPC1, NOTCH1, DNAJB9, CHIC2, RGS2, MS4A3, CDKN1A, S100A2, PICALM, TNFRSF12A, ENPP4, EFNB2, LGALS3, LYST, MT1X, CXCL13, AZGP1,
MIR22HG, TNFRSF10B, LGALS1, RAB9A, TUT7, KRT18, MINK1, CRYBG1, CTSK, IFI27, DAAM2, MLLT11, MAF, MXI1, PCOLCE2, STK38, ASS1, IGF2R, DNMBP, YPEL5, BIK, CARMIL1, UPP1, TRIB1, AZU1,
AP3S1, DSG2, GLRX2, CREB3L2, KAT2B, PTP4A1, GALNT3, MAP1LC3B, SDCBP, PLAAT4, RNF6, GALNT1, GRN, RIT1, SMG7, YTHDF1, ARHGEF12, COL4A5, RHOD, CYP1A1, CSRP2, PILRB, ZMYM2, CHAC1, ENC1,
CAV1, EIF2AK3, SLC7A8, PXDC1, ARHGEF2, RAB5B, YBX3, SNAI2, BLNK, RBM47, GSDME, DUSP14, PTPRK, LAMC2, WASL, RPS27L, NCF4, LRRC17, TBC1D9, ALOX5AP, SERTAD2, PFKM, CNN3, H1-2, CLEC3B,
CTBS, TRIP12, ASAP2, DUSP6, KLHDC10, BPGM, OFD1, ACBD3, PHLDA2, NPC2, SLC2A1, MMD, CSRP1, KCTD5, PHLDA1, TMBIM1, MOSPD1, BCL2L1, ZNF395, TJP2, STAB1, TUBB2A, VEGFA, HSPH1, MICAL2,
GEM, PXN, XPNPEP1, CPM, HAUS3, WASHC4, SLC18A1, S100A9, CALCOCO1, PJA1, SMAD7, TRIM8, RCBTB2, ENAH, PSEN1, SMAD3, SERPINE1, PYCARD, OAZ3, TIMP1, DNAJB2, RAPGEF2, NAMPT, FAM117A, KRT23,
CTH, ARHGEF18, GARS1, RNASE3, SMYD3, AKAP8L, SEC31A, CEBPB, FAM13A, PHF1, ZNF91, ITGAV, MT1E, STAM, SCGB2A2, OAT, NOTCH2NLA, RAB6A, IRS2, DNAJC2, SLC35F2, SQSTM1, SNHG32

Decreased expression (249):
TFF1, HS2ST1, FABP7, TFF3, IMPA2, CXCL12, DLK1, CD200, HOXC6, PAFAH1B3, HOPX, BIRC5, DPYSL3, CEACAM5, OLFM1, C7, GPC3, NTS, MYBL2, LMO2, ASF1B, ETFB, PTPRN2, TYRP1, HBB,
NRN1, ARID4A, PLK1, LY6D, LIG1, DMD, LMNB1, ASCL1, SPARC, UGT2B28, CXADR, EIF4EBP1, ALDH1A1, ALCAM, EDN3, PCSK1, EGR2, CLEC2B, LYZ, ASH2L, MAGEA3, LGALS13, PDZK1, EIF3K, POLR2I,
OIP5, SLC47A1, IFRD2, ALDH1A2, PRMT2, B3GNT1, RUVBL1, HOXB7, PSMC3, SERPINB4, PTGIS, SPINK5, TMEM204, UNG, EEF1A2, TRIP13, MDFIC, AURKB, PEG3, FBLN5, MOXD1, RPS6KA1, NLGN4X, CDCA3, PODXL,
NT5DC2, GSTT1, HS3ST1, PUF60, ADAM28, MAP2K6, MCF2L, RUFY3, CDH2, RNASEH2A, ALDOA, S100A7, PRMT1, SPON1, DHRS3, GSTA4, MAP7, HPGD, PLSCR4, GAS1, RBM3, CPVL, GBP1, MAGEA12, CREB3L1,
ESR1, TFDP1, DDHD2, UBE2S, CCNA2, TMSB15A, MSX1, NUDT21, PCSK1N, DHFR, EDNRB, TLCD3A, COL1A2, ALDH3B2, ELAVL1, GMDS, SAE1, PLN, STMN2, LRP4, MEN1, CHGB, PRKD3, CLCA1, TWF2,
GUCY2C, BEX1, SCAMP1, MUC2, NHERF1, SELENOW, SORD, ICMT, DUOX2, ADCY3, CARTPT, HAUS4, ACTG2, EMP2, TESC, DLGAP5, PRKCQ, PCP4, FKBP5, AK4, CSPG5, EIF5A, CARHSP1, KRT2, IDH2,
ALDOC, SFTPA2, FZD6, COPS7A, TRIM36, PXMP2, CALML5, NPTX2, MYH11, RPRD1A, RFC2, RHOA, CDCA4, SCNN1A, RARRES1, KIF20A, PACSIN3, CA9, SELL, AKR1B10, ILK, U2AF1, RELN, SUB1, RASIP1,
CYC1, ACAA2, LAMA4, PTDSS1, UQCRC1, COG4, COLEC11, APLP1, HLA-DPA1, HYAL1, FOXM1, TOP2A, DUT, FCGBP, MMP12, NFASC, COL3A1, TCF21, KMT5A, TSEN34, KIF15, LASP1, IGFBP4, CDT1, CD93,
SLC35A5, ACOX2, PDE4B, BAALC, VSNL1, PRPF31, LMNB2, STON1, BRCA1, TMEM14A, TRH, COX5A, FLOT2, ALPL, EPHB2, CNN1, POLE2, ELP5, MFAP5, RGS5, BCL2, SAMHD1, KCNJ15, ITIH2, MAB21L2,
GYPC, FPGS, MARCKSL1, ECI1, LAMP5, TACC1, ACTA2, HTR3A, CALCRL, DCPH1, GLTP, TPI1, SORBS3, PSIP1, MTUS1, RET, SIVA1, PAK4, DES, CALCA, F2R, SFTPC, BUB1, UQCRC2

Link: https://ncbi.nlm.nih.gov/gene/1089
